# CRCGN009_HEPG2_24H:H06

Organism: Homo sapiens
Source: Harmonizome dataset Carcinogenome Chemical Perturbation Carcinogenicity Signatures
Set type: small molecule perturbation
Association: gene-small molecule perturbation associations by differential expression of gene following small molecule perturbation
Measurement: gene expression by L1000 assay

hexachlorophene 1.25 um perturbation at 24 h in HEPG2 (Carcinogenome)

Increased expression (51):
- HERC6 (HECT and RLD domain containing E3 ubiquitin protein ligase family member 6)
- EVL (Enah/Vasp-like)
- P4HTM (prolyl 4-hydroxylase, transmembrane)
- ABCC5 (ATP binding cassette subfamily C member 5)
- CLPX (caseinolytic mitochondrial matrix peptidase chaperone subunit X)
- MAP7 (microtubule associated protein 7)
- ABHD6 (abhydrolase domain containing 6, acylglycerol lipase)
- RRS1 (regulator of ribosome synthesis 1)
- NUDT9 (nudix hydrolase 9)
- CNPY3 (canopy FGF signaling regulator 3)
- GPER1 (G protein-coupled estrogen receptor 1)
- HLA-DMA (major histocompatibility complex, class II, DM alpha)
- SFTPB (surfactant protein B)
- P4HA2 (prolyl 4-hydroxylase subunit alpha 2)
- ALDOC (aldolase, fructose-bisphosphate C)
- GSTZ1 (glutathione S-transferase zeta 1)
- E2F2 (E2F transcription factor 2)
- CARMIL1 (capping protein regulator and myosin 1 linker 1)
- CHN1 (chimerin 1)
- DDIT4 (DNA damage inducible transcript 4)
- MOK (MOK protein kinase)
- C2CD2 (C2 calcium dependent domain containing 2)
- PYCR1 (pyrroline-5-carboxylate reductase 1)
- ADGRE5 (adhesion G protein-coupled receptor E5)
- PEX11A (peroxisomal biogenesis factor 11 alpha)
- TRIB3 (tribbles pseudokinase 3)
- CEMIP2 (cell migration inducing hyaluronidase 2)
- VPS28 (VPS28 subunit of ESCRT-I)
- MINDY1 (MINDY lysine 48 deubiquitinase 1)
- NR1H2 (nuclear receptor subfamily 1 group H member 2)
- GFPT1 (glutamine--fructose-6-phosphate transaminase 1)
- ATP11B (ATPase phospholipid transporting 11B (putative))
- GOLT1B (golgi transport 1B)
- HLA-DRA (major histocompatibility complex, class II, DR alpha)
- TIAM1 (TIAM Rac1 associated GEF 1)
- STIMATE (STIM activating enhancer)
- MX1 (MX dynamin like GTPase 1)
- MAP3K4 (mitogen-activated protein kinase kinase kinase 4)
- CD40 (CD40 molecule)
- TNKS2 (tankyrase 2)
- INPP1 (inositol polyphosphate-1-phosphatase)
- JADE2 (jade family PHD finger 2)
- LPAR2 (lysophosphatidic acid receptor 2)
- OAS3 (2'-5'-oligoadenylate synthetase 3)
- TMED3 (transmembrane p24 trafficking protein 3)
- PGM1 (phosphoglucomutase 1)
- GRWD1 (glutamate rich WD repeat containing 1)
- USP6NL (USP6 N-terminal like)
- SATB1 (SATB homeobox 1)
- DDX60 (DExD/H-box helicase 60)
- RSAD2 (radical S-adenosyl methionine domain containing 2)

Decreased expression (32):
TLR4 PCNA CASP7 SLC35F2 ZNF586 ADI1 SLC7A5 RNF167 THAP11 TLCD3A PPP2R3C COG4 LAP3 CHMP4B LDHD NCK1 ST6GALNAC2 TLE1 IARS2 HERPUD1 ZMIZ1 VAT1 NCK2 TUBB6 KDM3A
NFKBIA DECR1 LIAS RPIA DAZ2 ITGAE TRIB2
